# CPC006 PC3 24H-BRD-K41859756-10.0

Organism: Homo sapiens
Source: Enrichr library LINCS L1000 Chem Pert
Set type: genes differentially expressed after treatment with a drug or compound
Resource: https://clue.io/

Up-regulated or higher (53):
- STIMATE (STIM activating enhancer)
- HSPB1 (heat shock protein family B (small) member 1)
- QKI (QKI, KH domain containing RNA binding)
- ADH5 (alcohol dehydrogenase 5 (class III), chi polypeptide)
- ATP2A3 (ATPase sarcoplasmic/endoplasmic reticulum Ca2+ transporting 3)
- CYP51A1 (cytochrome P450 family 51 subfamily A member 1)
- ACAP1 (ArfGAP with coiled-coil, ankyrin repeat and PH domains 1)
- CEP135 (centrosomal protein 135)
- PTGDR (prostaglandin D2 receptor)
- IGHM (immunoglobulin heavy constant mu)
- AKAP8L (A-kinase anchoring protein 8 like)
- JPT2 (Jupiter microtubule associated homolog 2)
- NREP (neuronal regeneration related protein)
- KIF15 (kinesin family member 15)
- RPA2 (replication protein A2)
- ACKR4 (atypical chemokine receptor 4)
- CASP10 (caspase 10)
- DICER1 (dicer 1, ribonuclease III)
- CRISP1 (cysteine rich secretory protein 1)
- PKP3 (plakophilin 3)
- ASMT (acetylserotonin O-methyltransferase)
- BSPRY (B-box and SPRY domain containing)
- CLPX (caseinolytic mitochondrial matrix peptidase chaperone subunit X)
- SPACA9 (sperm acrosome associated 9)
- CUL5 (cullin 5)
- FLT1 (fms related receptor tyrosine kinase 1)
- MAPKBP1 (mitogen-activated protein kinase binding protein 1)
- DCTN5 (dynactin subunit 5)
- AKT3 (AKT serine/threonine kinase 3)
- AFF1 (ALF transcription elongation factor 1)
- PPP4C (protein phosphatase 4 catalytic subunit)
- CAMK2B (calcium/calmodulin dependent protein kinase II beta)
- SMG7-AS1 (SMG7 antisense RNA 1)
- ACAN (aggrecan)
- CASP6 (caspase 6)
- ZNF586 (zinc finger protein 586)
- CORO1A (coronin 1A)
- MAP2K5 (mitogen-activated protein kinase kinase 5)
- YME1L1 (YME1 like 1 ATPase)
- ITGA8 (integrin subunit alpha 8)
- APOC1 (apolipoprotein C1)
- ARID1A (AT-rich interaction domain 1A)
- HSP90B1 (heat shock protein 90 beta family member 1)
- MCM3 (minichromosome maintenance complex component 3)
- CBFA2T2 (CBFA2/RUNX1 partner transcriptional co-repressor 2)
- TAFAZZIN (tafazzin, phospholipid-lysophospholipid transacylase)
- CCL25 (C-C motif chemokine ligand 25)
- C1QB (complement C1q B chain)
- CDC14B (cell division cycle 14B)
- CDC14A (cell division cycle 14A)
- CRTAP (cartilage associated protein)
- DVL1 (dishevelled segment polarity protein 1)
- HADHA (hydroxyacyl-CoA dehydrogenase trifunctional multienzyme complex subunit alpha)

Down-regulated or lower (75):
- UGGT1 (UDP-glucose glycoprotein glucosyltransferase 1)
- CFLAR (CASP8 and FADD like apoptosis regulator)
- DCAKD (dephospho-CoA kinase domain containing)
- ARID5B (AT-rich interaction domain 5B)
- ADGRA2 (adhesion G protein-coupled receptor A2)
- C7 (complement C7)
- PSMG1 (proteasome assembly chaperone 1)
- BAG4 (BAG cochaperone 4)
- DCHS1 (dachsous cadherin-related 1)
- NR1H2 (nuclear receptor subfamily 1 group H member 2)
- GABRG2 (gamma-aminobutyric acid type A receptor subunit gamma2)
- ZNF821 (zinc finger protein 821)
- CDC16 (cell division cycle 16)
- KLHL23 (kelch like family member 23)
- ADGRE3 (adhesion G protein-coupled receptor E3)
- ARHGAP28 (Rho GTPase activating protein 28)
- GADD45B (growth arrest and DNA damage inducible beta)
- CDKN2D (cyclin dependent kinase inhibitor 2D)
- EIF4EBP1 (eukaryotic translation initiation factor 4E binding protein 1)
- CHRNA4 (cholinergic receptor nicotinic alpha 4 subunit)
- AKT1 (AKT serine/threonine kinase 1)
- HMGCS1 (3-hydroxy-3-methylglutaryl-CoA synthase 1)
- ZNF91 (zinc finger protein 91)
- MBTPS1 (membrane bound transcription factor peptidase, site 1)
- CALD1 (caldesmon 1)
- ALOX12 (arachidonate 12-lipoxygenase, 12S type)
- GAS7 (growth arrest specific 7)
- CARMIL1 (capping protein regulator and myosin 1 linker 1)
- ANO10 (anoctamin 10)
- ATXN2L (ataxin 2 like)
- AMBRA1 (autophagy and beclin 1 regulator 1)
- BTC (betacellulin)
- NRIP1 (nuclear receptor interacting protein 1)
- CNOT4 (CCR4-NOT transcription complex subunit 4)
- HEBP1 (heme binding protein 1)
- PRPF18 (pre-mRNA processing factor 18)
- PTPRC (protein tyrosine phosphatase receptor type C)
- ARAP3 (ArfGAP with RhoGAP domain, ankyrin repeat and PH domain 3)
- ADAMTS7 (ADAM metallopeptidase with thrombospondin type 1 motif 7)
- ALOX12B (arachidonate 12-lipoxygenase, 12R type)
- GUCY1A2 (guanylate cyclase 1 soluble subunit alpha 2)
- BCL6 (BCL6 transcription repressor)
- CARD10 (caspase recruitment domain family member 10)
- ESS2 (ess-2 spliceosome associated protein)
- DDX31 (DEAD-box helicase 31)
- RUVBL1 (RuvB like AAA ATPase 1)
- LRRC41 (leucine rich repeat containing 41)
- H2AC4 (H2A clustered histone 4)
- SYTL2 (synaptotagmin like 2)
- FOLH1 (folate hydrolase 1)
- H2AC6 (H2A clustered histone 6)
- GRN (granulin precursor)
- DSCC1 (DNA replication and sister chromatid cohesion 1)
- ZNF862 (zinc finger protein 862)
- KLC2 (kinesin light chain 2)
- EED (embryonic ectoderm development)
- APC2 (APC regulator of Wnt signaling pathway 2)
- CIB2 (calcium and integrin binding family member 2)
- COX7B (cytochrome c oxidase subunit 7B)
- TRAM2 (translocation associated membrane protein 2)
- CPNE6 (copine 6)
- ZNF83 (zinc finger protein 83)
- DDOST (dolichyl-diphosphooligosaccharide--protein glycosyltransferase non-catalytic subunit)
- KIF18B (kinesin family member 18B)
- HTR5A (5-hydroxytryptamine receptor 5A)
- IKBKE (inhibitor of nuclear factor kappa B kinase subunit epsilon)
- PAFAH1B1 (platelet activating factor acetylhydrolase 1b regulatory subunit 1)
- NRF1 (nuclear respiratory factor 1)
- CHN2 (chimerin 2)
- AP1M2 (adaptor related protein complex 1 subunit mu 2)
- CASK (calcium/calmodulin dependent serine protein kinase)
- ASTN1 (astrotactin 1)
- ATP6V1D (ATPase H+ transporting V1 subunit D)
- CD86 (CD86 molecule)
- DDR1 (discoidin domain receptor tyrosine kinase 1)
